Set: Nafamostat (mesylate)_SW 900
Species: Homo sapiens
Database: Harmonizome dataset Tahoe Therapeutics Tahoe 100M Perturbation Atlas
Description: Nafamostat (mesylate) perturbation in SW 900 cell line (Tahoe Therapeutics)
Set type: drug perturbation
Association: gene-drug perturbation associations by differential expression of gene following drug perturbation
Measurement: gene expression by RNA-seq

Increased expression (100):
- PRRC2C (proline rich coiled-coil 2C)
- RBM39 (RNA binding motif protein 39)
- PTMA (prothymosin alpha)
- NAMPT (nicotinamide phosphoribosyltransferase)
- RPL4 (ribosomal protein L4)
- HSP90AB1 (heat shock protein 90 alpha family class B member 1)
- OGA (O-GlcNAcase)
- EIF1 (eukaryotic translation initiation factor 1)
- RPS12 (ribosomal protein S12)
- RPL26 (ribosomal protein L26)
- RBM25 (RNA binding motif protein 25)
- NPM1 (nucleophosmin 1)
- TPR (translocated promoter region, nuclear basket protein)
- HNRNPH1 (heterogeneous nuclear ribonucleoprotein H1)
- RPL37A (ribosomal protein L37a)
- RPL12 (ribosomal protein L12)
- RPS2 (ribosomal protein S2)
- RPS6 (ribosomal protein S6)
- NAP1L1 (nucleosome assembly protein 1 like 1)
- HIF1A (hypoxia inducible factor 1 subunit alpha)
- TAF1D (TATA-box binding protein associated factor, RNA polymerase I subunit D)
- RPS3 (ribosomal protein S3)
- OSMR (oncostatin M receptor)
- RRBP1 (ribosome binding protein 1)
- RPL5 (ribosomal protein L5)
- GOLGA4 (golgin A4)
- LUC7L3 (LUC7 like 3 pre-mRNA splicing factor)
- ARL6IP1 (ARL6 interacting reticulophagy regulator 1)
- HNRNPDL (heterogeneous nuclear ribonucleoprotein D like)
- FBXO32 (F-box protein 32)
- STC2 (stanniocalcin 2)
- KDM3A (lysine demethylase 3A)
- SRSF11 (serine and arginine rich splicing factor 11)
- EIF3A (eukaryotic translation initiation factor 3 subunit A)
- RPL9 (ribosomal protein L9)
- SUPT5H (SPT5 homolog, DSIF elongation factor subunit)
- BOD1L1 (biorientation of chromosomes in cell division 1 like 1)
- AKAP9 (A-kinase anchoring protein 9)
- RPL36 (ribosomal protein L36)
- RPL23 (ribosomal protein L23)
- FTL (ferritin light chain)
- TOP1 (DNA topoisomerase I)
- RPL18 (ribosomal protein L18)
- RSRC2 (arginine and serine rich coiled-coil 2)
- RPL37 (ribosomal protein L37)
- GIGYF2 (GRB10 interacting GYF protein 2)
- UQCRB (ubiquinol-cytochrome c reductase binding protein)
- PPP1R15A (protein phosphatase 1 regulatory subunit 15A)
- KIF5B (kinesin family member 5B)
- CALM2 (calmodulin 2)
- SIPA1L1 (signal induced proliferation associated 1 like 1)
- RPS18 (ribosomal protein S18)
- RPL35A (ribosomal protein L35a)
- MKI67 (marker of proliferation Ki-67)
- PCM1 (pericentriolar material 1)
- CALR (calreticulin)
- SET (SET nuclear proto-oncogene)
- TFG (trafficking from ER to golgi regulator)
- BASP1 (brain abundant membrane attached signal protein 1)
- RPL14 (ribosomal protein L14)
- ATF4 (activating transcription factor 4)
- ANGPTL4 (angiopoietin like 4)
- ATRX (ATRX chromatin remodeler)
- PNN (pinin, desmosome associated protein)
- RPL13A (ribosomal protein L13a)
- SQSTM1 (sequestosome 1)
- RB1CC1 (RB1 inducible coiled-coil 1)
- PRELID2 (PRELI domain containing 2)
- EFNA5 (ephrin A5)
- BHLHE40 (basic helix-loop-helix family member e40)
- VMP1 (vacuole membrane protein 1)
- HNRNPU (heterogeneous nuclear ribonucleoprotein U)
- AKAP12 (A-kinase anchoring protein 12)
- RPS17 (ribosomal protein S17)
- B4GALT5 (beta-1,4-galactosyltransferase 5)
- CEP350 (centrosomal protein 350)
- DHFR (dihydrofolate reductase)
- SRRM1 (serine and arginine repetitive matrix 1)
- NACA (nascent polypeptide associated complex subunit alpha)
- WSB1 (WD repeat and SOCS box containing 1)
- HNRNPA1 (heterogeneous nuclear ribonucleoprotein A1)
- SREK1 (splicing regulatory glutamic acid and lysine rich protein 1)
- SPTBN1 (spectrin beta, non-erythrocytic 1)
- GPBP1 (GC-rich promoter binding protein 1)
- NRIP1 (nuclear receptor interacting protein 1)
- TBC1D15 (TBC1 domain family member 15)
- KPNB1 (karyopherin subunit beta 1)
- PRPF40A (pre-mRNA processing factor 40A)
- BDP1 (BDP1 general transcription factor IIIB subunit)
- PNISR (PNN interacting serine and arginine rich protein)
- ACBD3 (acyl-CoA binding domain containing 3)
- MT2A (metallothionein 2A)
- CREBRF (CREB3 regulatory factor)
- IWS1 (interacts with SUPT6H, CTD assembly factor 1)
- SF3B1 (splicing factor 3b subunit 1)
- NCOR1 (nuclear receptor corepressor 1)
- CEP95 (centrosomal protein 95)
- MAP3K9 (mitogen-activated protein kinase kinase kinase 9)
- THOC2 (THO complex subunit 2)
- TOP2A (DNA topoisomerase II alpha)

Decreased expression (100):
GAPDH, FN1, CXCL8, NDRG1, PHLDA1, NRG1, HMGA2, PTGS2, P4HB, TXNIP, POTEF, HMGA1, PDIA3, MAP1B, HSPA5, P4HA1, HILPDA, SFTPA2, S100A10, SOD2, MRPS6, ITGA1, CANX, RBPJ, FNDC3B,
PLEKHA5, UBC, GRB10, MBNL1, ITGA2, PKM, ASPH, CD109, KCNQ5, TFPI2, RAI14, SLC2A3, FOSL1, KCNMA1, SYT1, CADM1, LIMCH1, ZSWIM6, GLIS3, VEGFA, PTPN14, CAPZA2, LOXL2, FAT1, TRIO,
SPDYA, EPS8, APBB2, ATP2B1, CALU, S100A6, EXT1, RHEB, IFI27, ADAM9, TAGLN2, LYST, PGK1, MAP4K3, FOSB, NRP1, RAB1A, HIVEP2, PRKCA, CSGALNACT2, AHNAK, GNB1, PLEKHB2, FAM13A, MCL1,
YWHAZ, RICTOR, ZFP36L1, ERO1A, INTS6, BSG, TMBIM6, SEMA4A, SFRP1, DSG2, CD44, POLR2A, PRKAR1A, WASF2, FOS, CTSD, TMEM165, MKLN1, DSTN, TRAM1, RASAL2, ZCCHC7, LAMC1, CDCP1, LY6E
